Organism: Homo sapiens
Source: Enrichr library LINCS L1000 Chem Pert
Set type: genes differentially expressed after treatment with a drug or compound
Resource: https://clue.io/

Up-regulated or higher (111):
AAK1, ABCA5, ABI2, ACTL8, ADH5, AK2, ANKRD12, ANP32A, APOOL, ARFGEF1, ARHGAP33, ARHGAP35, ARID1A, ASB4, ASF1B, ASGR2, ASMT, ASRGL1, ATPAF2, AVIL, BAZ2A, C2CD5, C5, CA14, CASKIN2,
CBLL1, CCL25, CD244, CD81, CD84, CDH3, CDHR1, CEP83, CEP97, CHML, CHRNA9, CISD1, CLCN7, CLN3, CLPX, COPS7A, COQ8A, CREB1, CSNK1G1, CTBP1, DAB2, DBP, DCTN5, DEFB1, DHX38,
DNTTIP2, DRD2, DUS1L, DYNC2LI1, EHD2, EIF3G, EIF4B, EP300, ERGIC3, ERLIN1, ESR1, EZH1, FAIM, FAM13B, FBXL12, FER, FLAD1, FLNA, FLT1, GABRG2, GALNT11, GAR1, GCAT, GLP2R, GREM2,
GZMA, HCFC2, HDC, HEMK1, HSD17B11, JUN, KAT6A, KIF5C, LAP3, MAIP1, MNAT1, MVB12B, MYO10, NUP62, NUSAP1, PAN2, PKP3, PRKAG2, PRKAR1A, PRKAR1B, PSMD9, PTK2B, RAC2, RBM15B, SH3BP5,
SLC5A6, SMNDC1, SORBS3, STC1, STX1A, STXBP2, URI1, VAPB, VWA7, XPNPEP2, ZWINT

Down-regulated or lower (70):
RACGAP1 GMDS EID1 DTNA FKBP4 CLEC1B CYLD IL16 KNOP1 IMPG1 PROM1 SYTL2 HAVCR1 CENPC NR0B1 CYP2A7P1 DNPH1 TM4SF1 COX5A EIF5B MTCL1 CCNB1 TBX10 DPY19L2P2 MCOLN1
PSMD10 CREBL2 LAMB4 IGFALS H2AC6 TMEM156 AGRN NR0B2 IFT122 DECR2 NR4A3 ASB8 WWC2 CARTPT IGF2R ABHD2 COPZ1 ALDOA NRIP1 BDH2 TJP1 PRUNE1 OR10J1 EHD1 KRT19P2
EML3 CYP2E1 MELK PRPF18 CDC14B COPS7B CRTAP ERAL1 SHTN1 NRSN2 ALDH9A1 HFE GMFB NRTN GNL3L IFT74 PYCR3 LDAH BIRC3 ABCF3

Gene list: CPC013 HEPG2 6H-BRD-K86761848-10.0
